Set: DFCI-LW12
Species: Homo sapiens
Database: Enrichr library LINCS L1000 Chem Pert Consensus Sigs
Set type: genes differentially expressed after treatment with a drug or compound
Resource: https://maayanlab.cloud/sigcom-lincs/#/Download

Up-regulated or higher (243):
STMN4, IDH3B, DNTT, CYC1, KRT5, HEBP2, ADGRG6, HMGCS2, HSP90AA1, SCGB1D2, ABCG2, PMP2, ZNF91, NUP37, MBP, PPP1R14B, RGS5, KRT8, CA2, CLU, MAST4, CASP10, SPON1, KCNJ16, SEMA6A,
GSAP, PA2G4, CCND2, ST6GAL1, HERPUD1, CBFA2T3, KCNE4, KRT17, NEFH, PRIM1, CHST15, CLDN10, HEY1, ACAA2, BEX1, SPARC, GAL, HPGD, COBL, ALDH3A1, SPINK1, NTS, CST1, SELENOP, IRF8,
CSTA, MAP7, CX3CR1, AQP1, SOWAHC, ADD3, CHGB, PSCA, FABP7, TSPO, ISOC2, SLC38A2, CYBA, PAQR6, HSPB8, SELL, UGT2B28, SCRG1, PCNA, SPINK2, GATM, SNX10, BBOX1, INA, VSNL1,
SLAMF7, KLF6, ACAT1, SPATA20, DHRS2, EPHB6, VCAM1, NPY1R, ACSM5, DNAJC12, CXADR, COL9A3, FXYD2, APLP1, KIF5C, HMG20B, SERPINI1, SRSF7, DNMT3B, PIP, RARRES1, MSRB1, QDPR, KIF20A, PLK1,
LTF, LEMD3, PFKP, ADIRF, TIMM17B, MS4A6A, PTPRN2, DNAJA3, MCAM, RXYLT1, MCM5, IFRD2, ABHD18, HAVCR1, CRYAB, AKR1C3, SYT1, ASPA, NPR3, IL6R, KRAS, SKAP2, CXCL14, NRCAM, ABCC2,
CNPY3, PXMP2, SLC15A2, PDLIM3, TH, TUBB2A, POLR2E, MAEA, PUF60, PAN2, RRP7A, TBX2, RAP1GAP2, KDM5D, EIF1AY, NNMT, ZBTB20, NOTCH2NLA, SLCO4C1, DUSP2, PRKD3, RHOH, PLPP1, HOXC6, KLK6,
PDZK1IP1, SLC27A2, NID2, KHDRBS3, AQP3, CYB5A, BANP, KBTBD11, TDO2, ST18, SLC4A4, TRIP6, TYMS, KYNU, CD200, UNG, SERPINB5, SLC29A1, APRT, EAF2, CLEC3B, NQO2, PTCD3, NME4, GSS,
CSNK1A1, AKR1B10, LAT2, ADAM28, COBLL1, EEF1A2, KRT7, MZB1, ADA, DNASE1L3, MGST2, CYB5R2, BMP4, PPP3CA, S100A7, SLC17A3, FA2H, SCAF11, RPS4Y1, PWP1, RCAN2, TRAPPC8, QPCT, PDZK1, SRC,
TCF4, GRIA2, AMACR, FLT3, GRWD1, KRT6B, GALNT14, LACTB2, GPKOW, WASHC4, MDFIC, IFNGR1, SCGB2A2, YWHAE, SCGN, ABCB1, FGFR3, ACE2, TIMM13, BHLHE41, L1CAM, ADO, GUCY1A1, NEFM, MAP3K5,
AZGP1, IMPA2, AKR1C1, SNAP25, ATP5F1B, SNRPB, TNFAIP6, CRIP1, MATK, NPIPB3, SLC38A1, APLNR, PTER, AGT, RUFY3, NDRG2, PTPRD, SORBS1

Down-regulated or lower (242):
ABI2 ACSL3 AGR2 AK1 AKAP12 AKAP9 ALDH1A3 ANK2 AOC1 AREG ARMCX2 ASAP2 ASNS ASS1 ATP2B1 BIRC3 BST2 C4BPA CADM1 CANX CAV1 CCL20 CCN2 CCP110 CCR7
CD163 CD4 CD55 CD9 CDCA4 CDK14 CDKN1A CEBPB CEBPG CFI CHAC1 CHI3L1 CKM CLEC2D CLIC5 COL4A5 CRABP2 CXCL8 CYP4B1 DENND1B DIO1 DIRAS3 DLK1 DMXL2 DNMBP
ECPAS EFEMP1 ENAH EPB41L4B EPHX1 ERBB4 ESR1 ETHE1 EYA2 F13A1 F3 FABP4 FAM120A FAM8A1 FBLN1 FBLN5 FBN2 FBXO11 FBXW2 FCGR2B FCN1 FOXO1 FTH1 FXYD3 FZD6
G0S2 GALC GALNT10 GALNT12 GANAB GDE1 GEM GOLM1 GPRC5A GRN HPSE HTR2B IFI44 IFI44L IFI6 IFIT1 IFITM1 IFITM2 IGFBP2 IGFBP5 IL13RA2 IL1R1 IL1RN IL7R IRF9
ISG15 ITGA4 ITGB3 ITK JAG1 KCNK2 KLHL41 LAMP3 LAPTM4B LBH LEF1 LMO4 LRIG1 LRRC17 LSM8 LTBP1 LY96 MAGEA3 MAGEA6 MAMLD1 MAN2B2 MAPKAPK3 MCL1 MDK MECOM
MEIS2 MLPH MMP19 MOXD1 MT1E MT1G MT1H MT1HL1 MT1X MT2A MYBL1 MYH2 MYL1 MYL2 MYOZ2 NAV2 NCALD NCKAP1 NEDD9 NFATC3 NR4A2 NRP1 NT5E OGN OSMR
PALMD PDGFC PEG10 PF4 PFN2 PGD PHLDA1 PID1 PKIA PLA1A PLAUR PLCB1 PLTP PNMA8A POLE3 PPBP PPP1R13B PRAME PRELP PRKAR2B PRKCA PRKCI PRPF4 PRR16 PRRX1
PRSS12 PSAP PSAT1 PTGS1 PTGS2 PTN PTP4A1 PTX3 PYCARD QSOX1 RAB38 RAD23B RBP1 RELB RFK RFTN1 RGCC RGS4 ROBO1 RPS6KA2 RRP12 SCGB1A1 SCUBE2 SEMA3A SEMA3C
SFRP1 SHROOM2 SLC24A3 SLC31A2 SLC7A1 SOAT1 SQLE SQSTM1 SRGN STAB1 STAT3 STC1 STC2 STK39 SUCLG2 SULF1 TFF3 TFRC THBS1 THBS4 TIMM9 TKTL1 TLR5 TMC5 TMEM164
TNNC1 TNNC2 TREM1 TRIB3 TRIM14 TRIM8 TRPS1 TTN UBE2E3 USP13 VEGFA VEGFC VSIG4 VTCN1 ZCCHC2 ZNF106 ZNF331
